Organism: Homo sapiens
Source: CM4AI KOLF21J CRISPRi Gene Perturbation Atlas, Harmonizome

Up-regulated genes (235):
CCDC9B, PHACTR3, ASB10, UPK3A, CELA1, DUSP9, OR52H1, DMRT1, ATP4B, PRB4, PCDHAC2, LDOC1, C11orf68, PRR18, LCN1, DOP1B, ZNF486, CASQ1, TAS1R2, EDC4, ST6GALNAC1, ENTPD7, EEF1AKMT4, CX3CR1, LUC7L3,
MCHR1, SPEGNB, SPDYE8, SYTL3, TMEM176B, TRAT1, HAMP, GPR61, SPINT4, SCAP, WNT8B, YIPF7, PHYHIP, SSTR1, BARHL1, ZNF100, H3-7, SCD5, NFILZ, ABCA13, CCN3, SLC27A4, TTLL8, ZNF467, DCAF10,
MGP, TPSD1, AQP1, SOX1, PRR29, CEBPE, AOC1, MORN5, TNNT2, LRRC31, CFH, PPP1R3A, UPK3BL2, POMT2, AFG2B, EXOC3L4, KCNF1, OR9H1, ANKS4B, TCAF2, HSF4, PODN, TMPRSS12, ZSCAN9, P2RX3,
PNPLA8, CLK1, TXNRD1, LRRIQ1, TBC1D28, CLDN34, CYBC1, E2F3, FPR1, KCNAB2, RBM17, PIP, RLN3, SDS, DHODH, RHCE, NHLRC4, SMIM31, CD8B2, SLC45A2, OVOL3, BSND, MAD1L1, RCVRN, ERVW-1,
IL9R, SLC22A7, TNFSF13, GATA5, AARSD1, LHPP, THPO, PSKH2, HTD2, ZCCHC12, TMEM45A, TM4SF1, MAN2A1, FOLR1, SCRT1, MSGN1, OLIG3, EFCAB12, CD33, TEX36, MRC1, PTK6, CRYBA1, MCCD1, NUP88,
ZKSCAN1, GBP1, RSPH6A, FREY1, TOR1AIP1, TH, DNAAF1, KMT2C, RP1, QPCTL, IZUMO3, SIGLEC15, KCNT1, GALP, CXADR, QRFP, LOC124903233, EFCAB3, OR9Q1, RAB36, COG2, CTSE, ALOX15B, CATSPER3, VCX3B,
CIDEA, FAM228A, NLRP3, CIMIP4, SLC4A1, GRID2, MILR1, HLX, ACTA1, NKAPL, ADPRHL1, CSNK2A2IP, TRPC5OS, CELF1, ENTPD3, POPDC2, GREP1, SLC5A11, PCDH8, SOX18, SFTPB, PACSIN2, C2orf78, PSORS1C2, ODAPH,
OR6F1, PHLDA1, RBKS, SPDYE11, PPP2R5A, CDKN2B, PAX7, STX11, CLEC20A, CCDC190, SNAP47, HIPK1, PKP4, NLGN3, TBC1D31, RBPMS, GSG1L2, LRCOL1, MTMR8, NXPH3, BHLHE40, HBZ, PRR4, SLC6A20, NLRP9,
MKNK2, TSPAN19, RGCC, SLFN12L, DEFB136, TP63, KCNK16, RXRG, ROPN1, DUOXA1, GRP, MAGEE2, ARK2C, SLA2, NIPAL4, ZAR1, MC1R, ALKBH3, TTLL11, C6orf118, SPATA25, SOWAHA, DELE1, ZKSCAN4, SERPINB2,
AKR7A3, TPTE, VAX2, TNR, BCL2A1, LGALS4, PROSER3, CBY2, KNG1, NUTM2B

Silenced gene: NME3
